# Mettl3 Embroid bodies knockout GSE61997

Organism: Mus musculus
Source: Enrichr library RNA-Seq Disease Gene and Drug Signatures from GEO
Set type: genes differentially expressed between conditions of a GEO RNA-seq study
Resource: http://www.ncbi.nlm.nih.gov/geo/

Up-regulated or higher (498):
Resf1, Creb5, Abcc4, Abtb3, AC132444, Adap1, Adarb2, Adcy1, Adgra3, Adgrb1, Aen, Afdn, Agrn, Ahdc1, Ajuba, Akap9, Aldh18a1, Aldh2, Alkbh1, Alpk3, Alpl, Als2, Ankrd11, Ano9, Apex1,
Arf6, Arhgap5, Arhgef2, Arvcf, Asxl1, Atf5, B4galnt4, B4galt2, Basp1, Bax, BC067074, Bcat1, Bicral, Birc6, Brca2, C2cd5, CAAA01147332, Carnmt1, Casq2, Cbr3, Ccdc107, Ccdc117, Ccnl2, Cdc34, Cdh1,
Cdh3, Cds2, Cebpb, Cebpg, Cecr2, Cenpb, Cep131, Cggbp1, Cgnl1, Chac1, Chchd10, Chd2, Chd5, Chd9, Chpf, Cmah, Cnn3, Cnnm3, Cnot12, Coa7, Cobl, Col18a1, Col9a2, Cox7a2l, Cpsf4l,
Crebzf, Csnk1e, Cspg5, Ctbp2, Cth, Cxxc5, D030056L22Rik, Nopchap1, Dag1, Dbf4, Dcaf1, Dcaf8, Dcp2, Ddx17, Ddx39b, Ddx3y, Ddx54, Def6, Degs1, Dhx30, Dido1, Dkc1, Dlgap3, Dnah10, Dnajc21,
Dst, Dtx1, Dtx3, Dync1h1, Dyrk3, Epop, Eef1a1, Eef2, Eif1a, Eif2s3y, Eif4a2, Eif4ebp1, Eif4g2, Epb41l1, Epha2, Eras, Erdr1x, Ermp1, Esrrb, Etnk1, Exo1, Washc2, Fam43a, Fat1, Fat2,
Fdx2, Fen1, Fgf4, Fhip1b, Flna, Fn1, Foxo3, Fstl1, Ftl1, Fxyd6, Fzd5, Fzd7, G3bp2, Gabpb2, Gadd45a, Gadd45gip1, Gapdh, Gclc, Gdf3, Gli1, Gm10052, Kpna2rt, Gm10275, Gm10359, Gm12671,
Gm12895, Gm13456, Gm14391, Gm15459, Gm17131, Gm17132, GM21897, GM21962, Gm21992, Gm3052, Gm42669, Gm42927, Gm45038, Ahcyl, Gm5784, Rps7-ps3, Mymx, Gpt2, Grb10, Grpel2, Gys1, H1f0, H1f2, H1f3,
H2ac12, H2af-ps2, H2ac8, H2az1, H2bc13, H2bc8, H3c11, H3c4, H3c6, H4c16, H4c6, H4c9, H6pd, Hck, Herc2, H4c18, Hjurp, Hnrnpa0, Hsp90aa1, Hspa1a, Hspa1b, Hspa9, Hspg2, Igf2r, Igsf8,
Ilf3, Immt, Inhbb, Ip6k1, Irf2bp2, Irf2bpl, Itpk1, Itpr2, Itpr3, Iws1, Jarid2, Jmjd1c, Jund, Kank3, Kat6b, Kcnk5, Kdm3b, Kdm5b, Kdm5d, Khdc3, Kif26a, Kif7, Klf10, Klf2, Klf3,
Klf4, Klf9, Klhl8, L1td1, Lama5, Lamc2, Lefty1, Lefty2, Leng8, Lrp1, Lrrc8d, Ltbp4, Ly75, Map3k4, Maz, Mbtps1, Mcl1, Mdn1, Med13l, Megf11, Mesd, Mga, Mid1, Mif4gd, Mkrn1,
Mllt6, Mmp3, Mras, Mrfap1, Mrpl15, Mrpl43, Ms4a6d, Msantd2, Msh6, mt-Atp6, mt-Co2, mt-Co3, mt-Nd1, mt-Nd3, mt-Nd4, Mtf2, Mthfd2, Myo10, N4bp3, Naa30, Nacc1, Ncapd2, Nde1, Nedd4, Neo1,
Nfatc4, Nfe2l2, Nfkbia, Ngrn, Ninl, Nlrp12, Noct, Nodal, Nop2, Notch2, Nphs1, Nptx2, Nr0b1, Nr1d2, Nsd1, Nucleolin, Nup62, Nxt1, Pald1, Pask, Pck2, Pcmtd1, Pdcl, Pdk1, Pdzd4,
Pex13, Pgpep1, Phax, Phf20, Phf3, Pign, Pim1, Pim3, Plec, Plekha7, Plekhf2, Pltp, Pmm1, Pnisr, Pnpla8, Pnpt1, Poglut1, Polr1a, Polr1b, Pou5f1, Ppm1b, Ppm1g, Ppp4r3a, Pramel12, Prpf40b,
Prrc2b, Psrc1, Ptch1, Ptma, Ptp4a3, Pycr2, Qrich1, Qsox2, Radil, Rai14, Rarg, Rbm15, Rbm15b, Rbm39, Rbm4, Rbmxl1, Rbpj, Rcc2, Rcor2, Reg2, Rest, Rgs12, Rif1, RP23-402O17, Rpap1,
Rpl10l, Rpl12, Rpl13a, Rpl14, Rpl18a, Rpl21, Rpl3-ps1, Rpl30, Rpl34-ps1, Rpl39, Rpl41, Rpl5, Rplp1, Rplp2, Rps11, Rps12-ps3, Rps13-ps1, Rps18, Rps19, Rps20, Rps21, Rps23, Rps23-ps1, Rps27, Rps28,
Rps3a2, Rps3a3, Rps4x, Rps5, Rps8, Rpsa, Rragd, Rrp15, Rrs1, Sacs, Samd1, Scube3, Sec16a, Sema4b, Senp3, Senp6, Serbp1, Setdb1, Sfrp1, Sh3pxd2a, Sh3tc1, Sipa1l2, Six4, Ski, Slc12a4,
Slc12a7, Slc1a5, Slc20a1, Slc20a2, Slc25a36, Slc27a1, Slc61a1, Smad7, Smarcad1, Son, Sorl1, Sox2, Spint1, Spp1, Spred1, Sptb, Srrm2, St14, St3gal3, St8sia1, Stk11, Sugp2, Taf5, Taf5l, Tamalin,
Tbc1d10b, Tbcc, Tcea1, Tcf20, Tdh, Tdrp, Tenm4, Tet1, Tet2, Tfcp2l1, Tgif1, Thap12, Thumpd1, Tiam1, Tmeff1, Tmem132a, Tmem39a, Tmem64, Tmpo, Tnk2, Tor1aip2, Tpgs1, Tpst2, Trak1, Trib3,
Trim35, Trim6, Trim8, Triml2, Trip12, Trpm7, Tti1, Ttll4, Ttn, Tuba4a, Txnip, Tysnd1, Ubap1l, Ubc, Umps, Usp10, Usp48, Usp9x, Vangl1, Vps13d, Vps54, Wapl, Wdr6, Wtap, Yes1,
Ythdc1, Ythdf2, Zdbf2, Zfas1, Zfp229, Zfp42, Zfp518b, Zfp532, Zfp553, Zfp57, Zfp62, Zfp646, Zfp704, Zfp710, Zfp936, Zfp97, Zic2, Zmym3, Zmym4, Zmynd8, Zfp462, Zfp638, Zfp697, Zswim1

Down-regulated or lower (498):
Aars1, AC152063, Acly, Actb, Actg1, Actn1, Actr2, Adam19, Adamts9, Adh5, Aff4, Ahcy, Ahnak, Ak4, Akap12, Aldoa, Alkbh5, Alyref, Amot, Amotl2, Ankfy1, Ankrd33b, Anxa2, Ap2a2, Ap2b1,
Ap2m1, App, Appbp2, Aqp8, Arcn1, Arf1, Arhgdia, Arl6ip1, Arpc2, Ash2l, Asns, Ass1, Atp13a3, Atp1a1, Atp5f1a, Atp5f1b, Atp5f1c, Atp5pb, Atp5pd, Atrx, Atxn10, Bex1, Bex3, Bsg, Btf3,
Btg2, Cad, Calm1, Calm2, Calm3, Calr, Calu, Cand1, Canx, Cap1, Carhsp1, Ccn2, Ccnb1, Ccnd3, Ccng1, Cct2, Cct3, Cct4, Cct5, Cct7, Cct8, Cd63, Cd9, Cdc20, Cdc42,
Cdc42se2, Cdk5rap3, Cemip, Cemip2, Cfl1, Chchd2, Chd4, Ckap4, Cldn6, Clic1, Clic4, Clic6, Clta, Cltc, Clu, Cndp2, Cnn2, Coil, Col3a1, Col4a1, Col4a2, Copa, Copb2, Cotl1, Crim1,
Csrp1, Cst3, Ctnna1, Ctnnb1, Ctsh, Ctsl, Cttn, Cubn, Cyb5r3, Dab2, Dcaf7, Ddah2, Ddb1, Ddx3x, Ddx5, Ddx56, Dhx16, Dhx40, Dnajc10, Dnmt3l, Dstn, Dusp9, Eef1d, Eef1g, Eftud2,
Ehmt2, Eif2b5, Eif2s2, Eif3c, Eif3d, Eif4a1, Eif4a3, Eif4g1, Eif4h, Eif5a, Eno1, Epas1, Epcam, Ephb3, Ero1a, Etv5, Ewsr1, Ezr, Fabp3, Fasn, Fbxw8, Fkbp4, Fkbp9, Flnb, Flnc,
Ftsj3, Fxr2, Tbrg1, G3bp1, Galk1, Gars1, Gart, Gata4, Gga2, Ggta1, Gja1, Gldc, Glul, Gm10123, Gm10163, Rps18-ps6, GM10718, GM10719, GM10800, Rps18-ps5, Gm12896, Gm13394, Gm15501, Gm29216, Gm7336,
Gnai2, Gnai3, Gnas, Gpx4, Gsn, Gsta4, Gtf3c1, H1f1, H1f5, H2ac11, H2ac20, H2ac25, H2ax, H2bc11, H2bc12, H2bc14, H2bc4, H2bc18, H3f3b, H3c1, H3c3, H4c1, H4c12, H4c2, H4c3,
Hat1, Hdlbp, Hectd1, HIST1H2AP, H2ac18, H2ac19, H3c13, Hk2, Hkdc1, Hmgb1, Hmgn1, Hmmr, Hnrnpa1, Hnrnpab, Hnrnpf, Hnrnph1, Hnrnpk, Hnrnpu, Hsp90ab1, Hsp90b1, Hspa4, Hspa5, Hspa8, Hspb1, Hspd1,
Hspe1, Htra1, Hyou1, Iars1, Igf2bp1, Igfbp2, Impact, Impdh2, Inpp5d, Insig1, Iqgap1, Itgb1, Jade1, Jup, Kars1, Kif5b, Kit, Klhl13, Kpna2, Kpnb1, Krt18, Krt19, Krt8, Lama1, Lamb1,
Lamc1, Lamp1, Lasp1, Ldha, Ldlrap1, Lgmn, Lifr, Limk2, Lman2, Lmna, Loxl2, Lrp2, Lrpap1, Lrrc59, Maged1, Map2k1, Marcksl1, Mcam, Mcm3ap, Mdh1, Mfge8, Mif, Mlf2, Morf4l2, Mprip,
Msh2, mt-Co1, Mthfd1, Mvp, Mybbp1a, Myh10, Myh9, Myl3, Myl6, Myo1c, Myof, Naca, Nasp, Nbr1, Nhp2, Niban2, Nid1, Nid2, Nme2, Nmt1, Nog, Npm1, Nsf, Nudc, Oaz1,
Odc1, Otud4, P4ha1, P4ha2, P4hb, Pafah1b1, Parp1, Pdgfra, Pdha1, Pdia6, Pdpn, Peg10, Peg3, Pes1, Pfas, Pfkl, Pfkp, Pfn1, Pgam1, Pgk1, Phb1, Gpi1, Pkm, Plod2, Plod3,
Plxnb2, Podxl, Ppia, Ppib, Ppp1ca, Ppp2ca, Ppp2r1a, Prelid1, Prpf8, Psap, Psma7, Psmb3, Psmb4, Psmb6, Psmb7, Psmc1, Psmc5, Psmd2, Psmd3, Psmd4, Psmd8, Psme4, Ptbp1, Pth1r, Ptpn14,
Pxdn, Rab1a, Rab5c, Rack1, Raly, Rangap1, Rbbp7, Rcn1, Rcn3, Rffl, Rhoc, Rhox5, Rnf187, Rpa1, Rpl11, Rpl13, Rpl14-ps1, Rpl15, Rpl18, Rpl19, Rpl23, Rpl23a, Rpl24, Rpl26, Rpl27-ps3,
Rpl28, Rpl3, Rpl34, Rpl37a, Rpl38, Rpl4, Rpl6, Rpl7, Rpl7a, Rpl8, Rpn1, Rpn2, Rps13, Rps14, Rps17, Rps2, Rps27a, Rps3, Rps3a1, Rps6, Rps6ka1, Rps7, Rps9, Rpsa-ps10, Rras2,
Rrbp1, Rtn4, Ruvbl2, Sec13, Sec61a1, Serp1, Serpinh1, Set, Sf3b1, Sf3b3, Sfpq, Sin3b, Skp1, Slc16a1, Slc16a3, Slc25a3, Slc25a4, Slc2a1, Slc2a3, Slc38a4, Smarca4, Smarca5, Snd1, Snx5, Soat1,
Sox17, Spag9, Sparc, Spats2, Sptan1, Sptbn1, Sqstm1, Srgn, Srrt, Ssr1, Ssr3, Stip1, Sumo2, Supt6, Surf4, Suz12, Sympk, Tagln2, Tax1bp3, Tbc1d13, Tceal9, Tcp1, Tfpi, Tfrc, Thbs1,
Tinagl1, Tln1, Tm9sf3, Tmbim6, Tmed2, Tmem72, Tmsb10, Tmsb4x, Tnks2, Tnpo1, Top2a, Tpi1, Tpm4, Tram1, Trim28, Trp53inp1, Tspan9, Tuba1a, Tuba1b, Tubb5, Tubb4b, Txndc5, Tyro3, Uba1, Ubald2,
Ubb, Ube2z, Ubr5, Ubxn1, Uck2, Upp1, Uqcrc1, Usp22, Vapa, Vcp, Vdac1, Vdac2, Vim, Wdr1, Wsb1, Xkrx, Xpnpep1, Xpo1, Ybx1, Ywhae, Ywhaq, Ywhaz, Zc3hav1

Study: GSE61997
